Gene list: Levobupivacaine (hydrochloride)_NCI-H2030
Species: Homo sapiens
Database: Harmonizome dataset Tahoe Therapeutics Tahoe 100M Perturbation Atlas
Description: Levobupivacaine (hydrochloride) perturbation in NCI-H2030 cell line (Tahoe Therapeutics)
Set type: drug perturbation
Association: gene-drug perturbation associations by differential expression of gene following drug perturbation
Measurement: gene expression by RNA-seq

Increased expression (100):
- EEF2 (eukaryotic translation elongation factor 2)
- TPM3 (tropomyosin 3)
- FTH1 (ferritin heavy chain 1)
- HSP90AB1 (heat shock protein 90 alpha family class B member 1)
- RACK1 (receptor for activated C kinase 1)
- RPL23 (ribosomal protein L23)
- RPL3 (ribosomal protein L3)
- FGB (fibrinogen beta chain)
- YBX1 (Y-box binding protein 1)
- RPS4Y1 (ribosomal protein S4 Y-linked 1)
- GPRC5A (G protein-coupled receptor class C group 5 member A)
- HNRNPA2B1 (heterogeneous nuclear ribonucleoprotein A2/B1)
- APLP2 (amyloid beta precursor like protein 2)
- CYP24A1 (cytochrome P450 family 24 subfamily A member 1)
- MYH9 (myosin heavy chain 9)
- CCNL1 (cyclin L1)
- B2M (beta-2-microglobulin)
- HYOU1 (hypoxia up-regulated 1)
- PPP3CA (protein phosphatase 3 catalytic subunit alpha)
- HDGF (heparin binding growth factor)
- HSPA8 (heat shock protein family A (Hsp70) member 8)
- HNRNPA1 (heterogeneous nuclear ribonucleoprotein A1)
- RPS12 (ribosomal protein S12)
- ITGB1 (integrin subunit beta 1)
- CALR (calreticulin)
- POTEF (POTE ankyrin domain family member F)
- SERF2 (small EDRK-rich factor 2)
- DNAJC5 (DnaJ heat shock protein family (Hsp40) member C5)
- HSP90AA1 (heat shock protein 90 alpha family class A member 1)
- FLNA (filamin A)
- EEF1A1 (eukaryotic translation elongation factor 1 alpha 1)
- ENO1 (enolase 1)
- ANXA5 (annexin A5)
- BNIP3L (BCL2 interacting protein 3 like)
- NUMA1 (nuclear mitotic apparatus protein 1)
- MSN (moesin)
- SOD2 (superoxide dismutase 2)
- PCBP2 (poly(rC) binding protein 2)
- BIRC3 (baculoviral IAP repeat containing 3)
- RAI1 (retinoic acid induced 1)
- HNRNPU (heterogeneous nuclear ribonucleoprotein U)
- SET (SET nuclear proto-oncogene)
- CTNNA1 (catenin alpha 1)
- KTN1 (kinectin 1)
- PDIA6 (protein disulfide isomerase family A member 6)
- UBA6 (ubiquitin like modifier activating enzyme 6)
- MATR3 (matrin 3)
- ANXA1 (annexin A1)
- CASC3 (CASC3 exon junction complex subunit)
- HSPD1 (heat shock protein family D (Hsp60) member 1)
- SF3B1 (splicing factor 3b subunit 1)
- NUP58 (nucleoporin 58)
- MYO1B (myosin IB)
- TOP2A (DNA topoisomerase II alpha)
- CALU (calumenin)
- PPP1R15A (protein phosphatase 1 regulatory subunit 15A)
- PFDN2 (prefoldin subunit 2)
- SRRM2 (serine/arginine repetitive matrix 2)
- RAB6A (RAB6A, member RAS oncogene family)
- SPTBN1 (spectrin beta, non-erythrocytic 1)
- RPS17 (ribosomal protein S17)
- SYNCRIP (synaptotagmin binding cytoplasmic RNA interacting protein)
- PFN1 (profilin 1)
- ADAM9 (ADAM metallopeptidase domain 9)
- SF3B2 (splicing factor 3b subunit 2)
- RPL37A (ribosomal protein L37a)
- MIER1 (MIER1 transcriptional regulator)
- CCT5 (chaperonin containing TCP1 subunit 5)
- RBPJ (recombination signal binding protein for immunoglobulin kappa J region)
- PLEC (plectin)
- TMBIM6 (transmembrane BAX inhibitor motif containing 6)
- PABPN1 (poly(A) binding protein nuclear 1)
- SSRP1 (structure specific recognition protein 1)
- CALM2 (calmodulin 2)
- ANP32A (acidic nuclear phosphoprotein 32 family member A)
- RPS3 (ribosomal protein S3)
- ATP5F1A (ATP synthase F1 subunit alpha)
- LANCL1 (LanC like glutathione S-transferase 1)
- TNIP1 (TNFAIP3 interacting protein 1)
- BCLAF1 (BCL2 associated transcription factor 1)
- MACF1 (microtubule actin crosslinking factor 1)
- STT3A (STT3 oligosaccharyltransferase complex catalytic subunit A)
- CITED2 (Cbp/p300 interacting transactivator with ED-rich tail 2)
- HNRNPA3 (heterogeneous nuclear ribonucleoprotein A3)
- HNRNPH3 (heterogeneous nuclear ribonucleoprotein H3)
- LDHB (lactate dehydrogenase B)
- RPS2 (ribosomal protein S2)
- TAF15 (TATA-box binding protein associated factor 15)
- ELF2 (E74 like ETS transcription factor 2)
- RPS27 (ribosomal protein S27)
- EIF4G1 (eukaryotic translation initiation factor 4 gamma 1)
- TCP1 (t-complex 1)
- MLLT10 (MLLT10 histone lysine methyltransferase DOT1L cofactor)
- KMT2E (lysine methyltransferase 2E (inactive))
- NCEH1 (neutral cholesterol ester hydrolase 1)
- HNRNPUL2 (heterogeneous nuclear ribonucleoprotein U like 2)
- BMPR1B (bone morphogenetic protein receptor type 1B)
- TRA2B (transformer 2 beta homolog)
- STC2 (stanniocalcin 2)
- PABPC1 (poly(A) binding protein cytoplasmic 1)

Decreased expression (100):
GAPDH GRAMD1B PDE4D PM20D1 THSD4 PITPNC1 TM4SF1 ACTG1 VIM ARIH1 KYNU OSMR SVIL CYP1B1 HDAC9 ASPH TMSB10 MT2A DSCAM HSPA5 ROBO2 BICC1 IER3 ASH1L MKLN1
NFAT5 AGO2 SMOC1 SIPA1L1 USP34 DENND4A ELL2 FAM107B SMAD2 SPIDR MAML3 ABL2 TFPI2 VPS13B AP2B1 MTHFD2L EGR1 WWOX SLC38A2 NEDD4L RASAL2 NCOA7 PTP4A1 SLC7A11 MTHFD1L
EXT1 LOC102724023 GLIS3 SEMA3A NABP1 ASAP1 CMIP DOCK4 DST GNB1 IGF2 ANKRD11 TFPI AK1 EIF1 CDK13 SEMA3C CXCL8 TPT1 EFNA5 RAD21 RAB1A ZNF804A PHF3 MIPOL1
SRGAP1 BASP1 RAB7A BICD1 RBM39 RTN4 NEGR1 SQSTM1 NF1 IGF1R RHEB KLF6 JMJD1C BABAM2 RAB10 ARPC2 GBE1 PCNX1 PDLIM5 EIF4G3 FBXO11 ITFG1 PTK2 TCF12 CDK12
